Organism: Homo sapiens
Source: Enrichr library LINCS L1000 Chem Pert
Set type: genes differentially expressed after treatment with a drug or compound
Resource: https://clue.io/

Up-regulated or higher (25):
- BASP1 (brain abundant membrane attached signal protein 1)
- BEX1 (brain expressed X-linked 1)
- BEX3 (brain expressed X-linked 3)
- CD44 (CD44 molecule (IN blood group))
- CXCL1 (C-X-C motif chemokine ligand 1)
- CXCL8 (C-X-C motif chemokine ligand 8)
- EXOSC4 (exosome component 4)
- GALC (galactosylceramidase)
- HES1 (hes family bHLH transcription factor 1)
- IL1B (interleukin 1 beta)
- IL6 (interleukin 6)
- LEF1 (lymphoid enhancer binding factor 1)
- LMO2 (LIM domain only 2)
- MARCKS (myristoylated alanine rich protein kinase C substrate)
- MCF2L (MCF.2 cell line derived transforming sequence like)
- NAV3 (neuron navigator 3)
- NR2F2 (nuclear receptor subfamily 2 group F member 2)
- PLAGL1 (PLAG1 like zinc finger 1)
- PON2 (paraoxonase 2)
- PPIF (peptidylprolyl isomerase F)
- PPP1R3C (protein phosphatase 1 regulatory subunit 3C)
- PRSS2 (serine protease 2)
- PRSS3 (serine protease 3)
- SLC37A4 (solute carrier family 37 member 4)
- TMEM255A (transmembrane protein 255A)

Down-regulated or lower (46):
- GNLY (granulysin)
- PLK1 (polo like kinase 1)
- YKT6 (YKT6 vesicular SNARE protein)
- KIF23 (kinesin family member 23)
- AMIGO2 (adhesion molecule with Ig like domain 2)
- ATF3 (activating transcription factor 3)
- RHOB (ras homolog family member B)
- CENPF (centromere protein F)
- FABP4 (fatty acid binding protein 4)
- TTK (TTK protein kinase)
- TOP2A (DNA topoisomerase II alpha)
- MCL1 (MCL1 apoptosis regulator, BCL2 family member)
- AUTS2 (activator of transcription and developmental regulator AUTS2)
- TCF4 (transcription factor 4)
- APP (amyloid beta precursor protein)
- PSRC1 (proline and serine rich coiled-coil 1)
- NEK2 (NIMA related kinase 2)
- CEP55 (centrosomal protein 55)
- VNN1 (vanin 1)
- GBP1 (guanylate binding protein 1)
- SPP1 (secreted phosphoprotein 1)
- ATP1B1 (ATPase Na+/K+ transporting subunit beta 1)
- NDRG1 (N-myc downstream regulated 1)
- CLEC2B (C-type lectin domain family 2 member B)
- IGF1R (insulin like growth factor 1 receptor)
- PCDH9 (protocadherin 9)
- ID4 (inhibitor of DNA binding 4)
- GZMB (granzyme B)
- PFKFB3 (6-phosphofructo-2-kinase/fructose-2,6-biphosphatase 3)
- ACP5 (acid phosphatase 5, tartrate resistant)
- DLGAP5 (DLG associated protein 5)
- CENPE (centromere protein E)
- VAV3 (vav guanine nucleotide exchange factor 3)
- AURKA (aurora kinase A)
- MMP10 (matrix metallopeptidase 10)
- AHNAK2 (AHNAK nucleoprotein 2)
- CENPA (centromere protein A)
- GBP2 (guanylate binding protein 2)
- ASPM (assembly factor for spindle microtubules)
- HMMR (hyaluronan mediated motility receptor)
- SLC5A3 (solute carrier family 5 member 3)
- KIF14 (kinesin family member 14)
- TNS3 (tensin 3)
- NTS (neurotensin)
- CARHSP1 (calcium regulated heat stable protein 1)
- KIF20A (kinesin family member 20A)

Gene set: LJP006 MCF10A 3H-AZD-5438-0.12
